Perturbed factor: TARDBP (DataSet_02_169)
Species: Homo sapiens
Database: KnockTF
Method: differential expression after knockdown or knockout of a transcription factor or cofactor; direction is not given

Most changed genes, in the source's order (500):
H3C6, NPHP1, ADHFE1, SVIL, STAT4, TTC39C, PGM1, SLAMF7, NLRC5, KNDC1, OTOF, GTF2A1L, SGCE, CFB, LOXL1, GRIA2, SPSB1, ANKS1B, DDO, DGCR5, SLC25A48, RRN3P2, NKX3-1, MRGPRX2, RIN3,
DGKI, ATP1A2, EPSTI1, CRISPLD2, C1orf21, VLDLR, ALDH3A2, TULP1, PYROXD2, DUOXA1, PIK3R5, LRRC25, PLXNB3, ABLIM1, RNF125, DYDC2, PLXDC1, KLRC4, ENTPD8, PCDHGA8, FCGBP, HPGDS, CGB2, NOTCH3, TMEM40,
HGD, SERPINE2, NECTIN4, MX1, GGN, ITGA6, LGI4, ACP5, OLFM3, CD274, HOXC13, SPDEF, SLC5A12, SH2D6, TSPAN10, POU3F1, LOC153910, SERPING1, CDYL2, CCDC154, PITX3, ARSD, RRAGD, CAMK2B, IL2RB,
TFAP2E, PPP4R4, ATP8A2, ASCL1, FGF18, SGCB, FHIP1A, FZD6, ARHGEF33, C12orf75, APOC2, DMKN, TEKT3, CIMAP1D, FOXD4L5, SCARF2, C16orf86, BIK, MMP24, KLF2, RFTN1, HAVCR2, SYPL2, CORIN, ABCA10,
H1-0, ATAD3C, MTRNR2L8, SRCIN1, LGR6, IFITM4P, ABCG2, PODNL1, PDE1C, ACTA2, PSORS1C1, HOXC10, SLC22A15, DNAI4, MPO, EBF4, RSPH6A, OR2AK2, C5AR1, NEU4, CRB3, HBB, RNASE4, ABCC11, MASP2,
SYT1, IGSF9, KCNK6, NTSR1, VIPR1, DNAI1, SARDH, BMP2, ANO1, MDGA2, ARK2C, SOX13, LRRTM2, KCNJ16, WDR72, FUT3, CES4A, TNFRSF10D, GRIN1, AIFM3, KLHL33, BCAM, STRC, ABCC6P1, TEX13A,
GOLGA8IP, ZNF773, PLB1, CPNE5, LARGE1, ZBTB16, ECHDC2, DNAI7, PLSCR2, PRUNE2, INCA1, ODAD3, HSD17B7P2, ADORA2A, ANKRD6, NAALAD2, HSPB6, EPN3, ATP8B1, CDH15, FAM50B, PURG, CCL27, COL7A1, APOL3,
H3-5, MOBP, BOLL, NANOS1, MTTP, FBXO15, GPR4, FLJ30679, XKR9, KATNAL2, TRPV6, JPH4, GGT5, DNAH11, GJA3, SOX15, GADD45G, PPP1R1B, CYP27A1, NKD1, APP, PADI4, CLDND2, ACOT11, CITED4,
CAMK1D, KCNJ12, RTN4RL2, GRM7, DNAH10, FXYD7, LOC155060, BICDL1, SNORC, C2orf72, SYT15, LOC100134368, LIPA, PGM5, TBC1D3B, ARHGAP23, EML6, CLIP3, CHST15, S100A2, SLC6A16, TPD52, PMFBP1, SHC4, PLEK,
KCNK15, GBP4, RNASE10, CLDN9, LOC100129138, STRA6, SLC2A6, PHETA2, LY6G5C, LOC100128164, GATA5, CD14, PLXNA2, A2ML1, CMTM7, CLCA1, SACK1E, SCNN1A, BTN1A1, CCR7, GEM, ABTB2, RRAD, XAGE3, EGR3,
RTN4RL1, MPIG6B, TRIM15, IRGM, RASL10B, GABRB3, FTCD, LAG3, SUSD4, MYL7, TNFRSF9, KLHDC7B, TNFRSF11A, RBMS1, FRMPD2, CDHR4, SPEF2, CLMN, NHLH1, FSTL4, XPNPEP2, CDH26, THAP10, XKR6, CASZ1,
ZNF296, CNTN5, MFAP3L, C1QTNF9B, TINAGL1, ADAM18, S100A14, ITGAX, RAB34, RGS9, TMEM125, SCN5A, LIAT1, CD72, RASL10A, CR1, RPSAP9, KLK8, MAP3K12, SPINT2, FAM194C, CNIH2, SYNM, NGEF, ARG1,
BEST3, TMEFF1, COBL, GPC1, N4BP2L1, LIPC, SSC5D, C11orf96, ITGB2, ABCC6, MMP23B, GFAP, IL4R, ITGAL, SYT13, NGFR, ANKRD44, MYBPC2, TFAP2C, DOCK3, CCDC80, HOMER2, WNT2, ABCC3, HPX,
TANC1, DLGAP3, ZNF541, IQSEC3, EPO, NACAD, FRAS1, PSD2, TRIM55, SLC26A7, GAS2, IFIT5, DISP1, KRTCAP3, SLC1A7, FBLN2, MYO1A, XIRP1, BTNL3, ALCAM, SOX7, FGA, ABCG4, SLC26A9, CMKLR1,
NEUROG2, ATP8B5P, B3GNT3, LINC03040, BEGAIN, KCND2, CLCNKA, SPATA21, ZFP28, ZNF470, FAM177B, ARC, C10orf105, SCRT2, CD302, SLC67A1-AS, AGBL2, DCST2, CYP19A1, ANKAR, TMEM92, ADPRHL1, PFKFB1, KLRK1, G0S2,
TIE1, GJC1, PKHD1L1, TRIM73, CUBN, NXN, RAB15, ANK2, HIGD2B, LTA, FHL1, SGK2, GPAT2, PCBP3, AP1M2, CFHR3, B3GNT8, COL16A1, ERMN, DQX1, FAM78B, CHAC1, RNF183, ACTN2, RAB25,
HMCN1, NCR3, SH2B2, BRSK2, PLPP5, MYOM2, HNF4A, SLC4A3, RND1, PRSS45P, RINL, BCAS4, AHRR, TSPAN15, PLA2G4C, EPS8, DYNC2H1, CPA4, CNGA1, SCUBE2, ADAT3, CD36, CDK14, VGF, HIC1,
SLC9A7, BCHE, GCNT3, LRIG1, PRSS23, SLC5A10, PPP1R3A, NPHS1, SLFNL1, SAMD9L, BOLA1, STPG4, SCN4A, JDP2, MS4A2, WDR31, CYP2E1, TSNAXIP1, DISP2, BMP6, RBPMS2, TUBA8, PATL2, CNFN, PPP1R13B,
DPY19L2, SLC12A7, ZNF483, CATSPER4, SP5, MAML3, BICDL2, ROCK1P1, KRT15, SYTL3, MINAR1, FAM186B, IL17RE, SLC12A8, TIMP3, KLF8, ENG, RIPOR2, OPRL1, NAPSA, EMX1, DPYSL4, GABRA2, GJA1, MARVELD2,
CXADR, FLACC1, CATSPERT, SH3RF2, DISC1, F2RL1, LRFN5, TMEM130, SCG5, SLC49A3, OR2A20P, CSPG4, NKPD1, RP1L1, SSPOP, ATL1, RPA4, PCDHGA6, CLDN23, H2AC19, ZNF804A, CFD, PDZK1IP1, NMRAL2P, TLR1
